# MACO1

Organism: Homo sapiens
Source: Harmonizome dataset CM4AI KOLF21J CRISPRi Gene Perturbation Atlas
Set type: gene perturbation
Association: gene-gene perturbation associations by differential expression of gene A following perturbation of gene B
Measurement: gene expression by RNA-seq

macoilin 1 (NCBI Entrez Gene Database, 55219)

Increased expression (270):
GPR68, PRSS33, RUFY4, CYP3A7, TNFSF13, ABCC11, ARSA, GPR20, ZAN, C19orf67, KCND1, SAMD5, GNG8, A1CF, LILRB3, ESR1, CCDC27, BSX, PRB2, ATP1A4, KLHDC1, HGD, RRAD, ARHGEF25, POMC,
DGCR6, AKAP3, CCL5, SLC6A4, IZUMO3, IGFL2, TMEM176A, HCRTR1, DCAF4L1, SLC9A3, PCDHB8, OR2AG2, SLC25A41, OR10A6, CDKN2B, GJB2, FOXR1, GMNC, RIMBP3C, NPIPA8, MISP, HBB, OXT, TMC3, AIPL1,
ACY3, CHRNB2, IMPG1, SLC22A9, PTGER2, KCNJ4, KCNJ2, MBD3L3, TRIM74, PBOV1, TRIM77, SPRR1B, STRA8, TRPV6, NCKAP1L, RTP1, NR1H4, SPMIP9, PLAAT4, DERPC, SQOR, GPR35, MYH4, KRT80, SPRR2F,
RSPH4A, APOBEC3G, PAPOLB, RTL9, C1QTNF12, JAML, DRC5, SMIM47, ADAMTSL4-AS2, TEX54, LOC124903233, ARMH2, UBE2L5, NFILZ, CFAP141, CPLANE2, GC, GRAP, SELL, TUBA3D, OAS2, COX7A1, RLBP1, PRB1, SLC22A11,
KLHL35, SRL, TSSK4, HLF, LGALS7B, GDF10, HSPB6, ARL14EPL, MS4A5, ASIC4, GPR83, LRRC70, SAMD11, PTH, ATP2B3, CCR3, FAM186B, HRH4, NPAS4, UBQLNL, DQX1, C11orf91, AQP7, GCOM1, MKRN3,
SLC52A1, TDRD10, FAM177B, SV2C, TESPA1, POF1B, PXT1, PRRX1, CALML6, TSPAN32, FCN3, OR3A1, C10orf120, FNDC9, PLSCR2, TRADD, MAB21L3, SIGLEC15, NR5A1, NT5C1A, NMBR, GPR150, PLA2G2A, CASQ1, EOMES,
MB, ANKRD55, EPHA5, FGB, POU2AF1, CCDC185, TAT, IL1B, TEX19, RGCC, P2RX2, EGR3, LY96, SRD5A2, WFDC10A, THEM5, OR5AS1, NLRP5, LPO, PITX2, PADI4, GPR78, MEIG1, PITX3, CLNK,
NLRP9, GPR17, ANKRD30B, C10orf90, APOA5, GAD1, TRHR, IRX4, TMEM191B, CLEC2L, ARHGEF38, CD79B, CCDC88B, MYO16, LMO2, GNPDA1, MED8, LRFN2, RELL1, MAGEH1, YEATS4, CFAP46, FLNB, PARVA, ACTC1,
MINK1, CNOT11, IQCH, GGPS1, ADRA2B, HCFC1R1, METAP1, CYTL1, CFAP61, TRMU, VPS54, FGR, DDAH1, NAGLU, ZBTB4, TAS2R30, OLFML1, CHRNA10, COX17, RAD1, SCN9A, SAC3D1, BIN3, N4BP2, BCAS1,
ECT2, GNS, ZNF544, BTG1, RALGAPA2, LRP8, ABHD11, STAG1, LY6E, GJA1, DAAM2, CD58, FUBP3, CBLB, SLC1A1, PSEN2, PSPC1, GANAB, PDE4A, EIF4A2, MRPL23, RHOF, WWOX, SMAGP, MDFIC,
EPHX3, CDT1, NMRK2, HSPG2, DLL3, RCSD1, ZPBP, MYH2, GABRQ, FOXP2, NGEF, SERTAD4, PPP1R3C, ZNF777, SLC30A5, FAM76B, MED12L, ARMH1, RRP9, LMBR1

Decreased expression (141):
- DKKL1 (dickkopf like acrosomal protein 1)
- ART3 (ADP-ribosyltransferase 3 (inactive))
- NBPF8 (NBPF member 8)
- SLC34A2 (solute carrier family 34 member 2)
- DNAH1 (dynein axonemal heavy chain 1)
- BCLAF1 (BCL2 associated transcription factor 1)
- TNFRSF11B (TNF receptor superfamily member 11b)
- SORD (sorbitol dehydrogenase)
- MAMDC4 (MAM domain containing 4)
- RFPL2 (ret finger protein like 2)
- TASP1 (taspase 1)
- DXO (decapping exoribonuclease)
- HSPA1L (heat shock protein family A (Hsp70) member 1 like)
- IZUMO1 (izumo sperm-oocyte fusion 1)
- IAPP (islet amyloid polypeptide)
- CREM (cAMP responsive element modulator)
- ADRB2 (adrenoceptor beta 2)
- APOL6 (apolipoprotein L6)
- C8orf74 (chromosome 8 open reading frame 74)
- MMP28 (matrix metallopeptidase 28)
- PRSS22 (serine protease 22)
- KRTAP13-4 (keratin associated protein 13-4)
- CD226 (CD226 molecule)
- TBX15 (T-box transcription factor 15)
- PIK3R1 (phosphoinositide-3-kinase regulatory subunit 1)
- CACNA2D4 (calcium voltage-gated channel auxiliary subunit alpha2delta 4)
- C1QL3 (complement C1q like 3)
- CPA2 (carboxypeptidase A2)
- PHACTR1 (phosphatase and actin regulator 1)
- LTB4R2 (leukotriene B4 receptor 2)
- PABPC1L2A (poly(A) binding protein cytoplasmic 1 like 2A)
- TACR2 (tachykinin receptor 2)
- ACSBG2 (acyl-CoA synthetase bubblegum family member 2)
- SMIM18 (small integral membrane protein 18)
- GTSF1 (gametocyte specific factor 1)
- NFKB2 (nuclear factor kappa B subunit 2)
- ANKS4B (ankyrin repeat and sterile alpha motif domain containing 4B)
- PCDHGA7 (protocadherin gamma subfamily A, 7)
- TMEM139 (transmembrane protein 139)
- CBX8 (chromobox 8)
- SLC12A1 (solute carrier family 12 member 1)
- SMIM7 (small integral membrane protein 7)
- TMEM154 (transmembrane protein 154)
- CENPO (centromere protein O)
- PSMC1 (proteasome 26S subunit, ATPase 1)
- RBMX2 (RNA binding motif protein X-linked 2)
- STON2 (stonin 2)
- SOCS1 (suppressor of cytokine signaling 1)
- PNMA3 (PNMA family member 3)
- DDX19B (DEAD-box helicase 19B)
- PCDHA13 (protocadherin alpha 13)
- GJD3 (gap junction protein delta 3)
- SHISA4 (shisa family member 4)
- STXBP3 (syntaxin binding protein 3)
- POU5F1B (POU class 5 homeobox 1B)
- MRPL19 (mitochondrial ribosomal protein L19)
- LIPI (lipase I)
- FAM156A (family with sequence similarity 156 member A)
- CACNG6 (calcium voltage-gated channel auxiliary subunit gamma 6)
- HTATSF1 (HIV-1 Tat specific factor 1)
- CCNI (cyclin I)
- CENPH (centromere protein H)
- IPO4 (importin 4)
- DRD4 (dopamine receptor D4)
- PLA2G10 (phospholipase A2 group X)
- HLA-DRA (major histocompatibility complex, class II, DR alpha)
- BUD23 (BUD23 rRNA methyltransferase and ribosome maturation factor)
- COL10A1 (collagen type X alpha 1 chain)
- PPP1R9A (protein phosphatase 1 regulatory subunit 9A)
- ZNF346 (zinc finger protein 346)
- MCPH1 (microcephalin 1)
- MRPL11 (mitochondrial ribosomal protein L11)
- RPN1 (ribophorin I)
- MAP6D1 (MAP6 domain containing 1)
- C6orf52 (chromosome 6 open reading frame 52)
- CHCHD5 (coiled-coil-helix-coiled-coil-helix domain containing 5)
- ITGA3 (integrin subunit alpha 3)
- ZNF618 (zinc finger protein 618)
- CILP2 (cartilage intermediate layer protein 2)
- CATSPERG (catsper channel auxiliary subunit gamma)
- BRD10 (bromodomain containing 10)
- CEP83 (centrosomal protein 83)
- NABP1 (nucleic acid binding protein 1)
- EFNB1 (ephrin B1)
- PROB1 (proline rich basic protein 1)
- TTC23L (tetratricopeptide repeat domain 23 like)
- BLCAP (BLCAP apoptosis inducing factor)
- PGK1 (phosphoglycerate kinase 1)
- SYPL2 (synaptophysin like 2)
- CISD3 (CDGSH iron sulfur domain 3)
- PTGES3 (prostaglandin E synthase 3)
- KRT18 (keratin 18)
- DNER (delta/notch like EGF repeat containing)
- UCHL1 (ubiquitin C-terminal hydrolase L1)
- TGIF2 (TGFB induced factor homeobox 2)
- LIN28B (lin-28 RNA binding posttranscriptional regulator B)
- ZGRF1 (zinc finger GRF-type containing 1)
- POLR3A (RNA polymerase III subunit A)
- SLFN5 (schlafen family member 5)
- H2AC25 (H2A clustered histone 25)
- GIT2 (GIT ArfGAP 2)
- PPRC1 (PPARG related coactivator 1)
- FBN1 (fibrillin 1)
- GSTA4 (glutathione S-transferase alpha 4)
- PLEKHA1 (pleckstrin homology domain containing A1)
- ADCY1 (adenylate cyclase 1)
- CCBE1 (collagen and calcium binding EGF domains 1)
- GLS2 (glutaminase 2)
- RBM45 (RNA binding motif protein 45)
- AP5S1 (adaptor related protein complex 5 subunit sigma 1)
- CEACAM19 (CEA cell adhesion molecule 19)
- TRPV4 (transient receptor potential cation channel subfamily V member 4)
- KIRREL2 (kirre like nephrin family adhesion molecule 2)
- CLK2 (CDC like kinase 2)
- NPM1 (nucleophosmin 1)
- HINT1 (histidine triad nucleotide binding protein 1)
- TOR1AIP2 (torsin 1A interacting protein 2)
- MRPS6 (mitochondrial ribosomal protein S6)
- PIK3AP1 (phosphoinositide-3-kinase adaptor protein 1)
- GK5 (glycerol kinase 5)
- SARNP (SAP domain containing ribonucleoprotein)
- NOL8 (nucleolar protein 8)
- PLPPR1 (phospholipid phosphatase related 1)
- FSD2 (fibronectin type III and SPRY domain containing 2)
- GDF15 (growth differentiation factor 15)
- NAAA (N-acylethanolamine acid amidase)
- ECRG4 (ECRG4 augurin precursor)
- AAAS (aladin WD repeat nucleoporin)
- B3GAT2 (beta-1,3-glucuronyltransferase 2)
- RPL21 (ribosomal protein L21)
- ATR (ATR checkpoint kinase)
- SLC35D2 (solute carrier family 35 member D2)
- CHCHD3 (coiled-coil-helix-coiled-coil-helix domain containing 3)
- CCDC28B (coiled-coil domain containing 28B)
- HILPDA (hypoxia inducible lipid droplet associated)
- HSPA1B (heat shock protein family A (Hsp70) member 1B)
- NR5A2 (nuclear receptor subfamily 5 group A member 2)
- CNTNAP2 (contactin associated protein 2)
- BTF3 (basic transcription factor 3)
- CWC15 (CWC15 spliceosome associated protein)
- TENT2 (terminal nucleotidyltransferase 2)
